Organism: Homo sapiens
Source: Harmonizome dataset CM4AI KOLF21J CRISPRi Gene Perturbation Atlas
Set type: gene perturbation
Association: gene-gene perturbation associations by differential expression of gene A following perturbation of gene B
Measurement: gene expression by RNA-seq

Increased expression (207):
PTGFRN, GNLY, HEATR9, BTN1A1, AKR1C2, HES5, UNC13C, MYBPC3, LRRC14B, SDR9C7, SLC26A4, SCG2, PCDHA7, PVRIG, FPR2, SLC22A10, SLC22A16, P2RY2, DNAJC5B, CHRNG, CDKN2B, PAX7, LONRF3, LRRC61, BFSP2,
AVP, CLCN1, AIPL1, NMUR2, FAM9B, OR1D2, CPB1, SLC39A5, SLC22A13, APOA2, OLIG3, FOLR3, ADAD2, TAL2, SLC23A3, ARSF, BOLA2, GGT5, SPMIP10, SPI1, DUSP9, STX11, SRGN, FIMP1, ACKR5,
CYP2C9, TMPRSS4, MYH4, PNLIPRP1, ALX4, LOC124906010, LHFPL7, ELOA2, WDR97, TMEM275, ATP5MK, ROPN1L, CLDN16, GC, XKR3, NR1I3, AMHR2, ANXA13, DSG1, EDAR, PTGDR2, CLDN2, TUBA3E, BHLHA9, SLAMF6,
PIWIL3, SYT15, MS4A5, CSF3, HNF1A, GPR83, OPN5, PGLYRP2, S100B, TFPI, ALDH3B2, FBXO40, HLA-DQA1, IL9R, SLC32A1, EDN2, ZC3H12D, ZNF132, SERPINB3, FNDC9, CCDC154, FBXO39, OR9Q1, HBE1, CDH17,
GABRB1, TESPA1, GPR12, CCDC27, IFITM5, SPINK9, HAVCR1, TDRD10, CALHM1, VWA3A, VWA3B, SEC14L3, P2RX2, NOX1, GSTT2B, ADGRA1, KLK11, SYNGR4, PRSS33, NNMT, TYR, TGM7, GPRC5A, RAB7B, LPO,
AGBL4, KIF12, ASCL1, GAGE1, SLC36A2, ITGA8, DDX53, PTPN7, ORM2, RNF222, OTOP2, CTSS, FZD1, SLC38A3, ADGRF5, POTEF, POTEA, ACSM5, VTCN1, ANAPC5, TET1, PLA2G4B, GYPE, ADH4, CRYZ,
PLA2G10, SH3BP5L, SPATA16, COX7C, USP21, NAV1, COQ8A, STK25, SLIRP, PRKACA, TMEM147, RSRC2, SPOCK2, GOLGA6C, DUSP2, ZNF804A, CCNA1, LOC124902436, PIRT, TBXA2R, GON4L, ABLIM2, LRRN4, SMPD2, RPS19,
KCNK9, FAM124B, PANK1, SLC25A28, PAX5, USH1G, GRM7, APOC1, CRACR2B, SKP1, KBTBD3, STX3, WIPF3, GPN1, PIP4K2C, MLX, EIF2B1, MIMS1, MIF, CACNA2D3, RPP40, SLC66A2, TMEM129, TTC23, TFR2,
RPL28, ONECUT2, RPL11, MATCAP2, RING1, MPV17, TMOD2

Decreased expression (101):
- C9orf152 (chromosome 9 open reading frame 152)
- HRH4 (histamine receptor H4)
- COL19A1 (collagen type XIX alpha 1 chain)
- OR2A1 (olfactory receptor family 2 subfamily A member 1)
- KCTD4 (potassium channel tetramerization domain containing 4)
- CCNO (cyclin O)
- TMEM235 (transmembrane protein 235)
- TICAM1 (TIR domain containing adaptor molecule 1)
- NHLRC1 (NHL repeat containing E3 ubiquitin protein ligase 1)
- PCDHGA12 (protocadherin gamma subfamily A, 12)
- LRRC10B (leucine rich repeat containing 10B)
- KCNE5 (potassium voltage-gated channel subfamily E regulatory subunit 5)
- OSR2 (odd-skipped related transciption factor 2)
- HES3 (hes family bHLH transcription factor 3)
- FGL2 (fibrinogen like 2)
- LIPH (lipase H)
- COLEC10 (collectin subfamily member 10)
- FAM180A (family with sequence similarity 180 member A)
- CD7 (CD7 molecule)
- ACTR3C (actin related protein 3C)
- S100G (S100 calcium binding protein G)
- FAM163A (family with sequence similarity 163 member A)
- NOX3 (NADPH oxidase 3)
- FBXO15 (F-box protein 15)
- C22orf42 (chromosome 22 open reading frame 42)
- TUBA4B (tubulin alpha 4b)
- S100A14 (S100 calcium binding protein A14)
- PROX2 (prospero homeobox 2)
- CST1 (cystatin SN)
- MEIS1 (Meis homeobox 1)
- RNF227 (ring finger protein 227)
- TMEM278 (transmembrane protein 278)
- FYB2 (FYN binding protein 2)
- OR52E5 (olfactory receptor family 52 subfamily E member 5)
- TAS2R30 (taste 2 receptor member 30)
- FOSL2 (FOS like 2, AP-1 transcription factor subunit)
- CCDC146 (coiled-coil domain containing 146)
- LRRIQ3 (leucine rich repeats and IQ motif containing 3)
- S1PR1 (sphingosine-1-phosphate receptor 1)
- DERA (deoxyribose-phosphate aldolase)
- JPH2 (junctophilin 2)
- ZNF829 (zinc finger protein 829)
- WIF1 (Wnt inhibitory factor 1)
- PYROXD2 (pyridine nucleotide-disulphide oxidoreductase domain 2)
- CHPT1 (choline phosphotransferase 1)
- CDKL2 (cyclin dependent kinase like 2)
- RNF20 (ring finger protein 20)
- ERCC6L2 (ERCC excision repair 6 like 2)
- AGAP4 (ArfGAP with GTPase domain, ankyrin repeat and PH domain 4)
- TAC1 (tachykinin precursor 1)
- SERHL2 (serine hydrolase like 2)
- ADK (adenosine kinase)
- DHRS7 (dehydrogenase/reductase 7)
- ZNF565 (zinc finger protein 565)
- ZNF33B (zinc finger protein 33B)
- LBHD1 (LBH domain containing 1)
- AQP3 (aquaporin 3 (Gill blood group))
- PLSCR3 (phospholipid scramblase 3)
- LCOR (ligand dependent nuclear receptor corepressor)
- RBM6 (RNA binding motif protein 6)
- KIF19 (kinesin family member 19)
- CASR (calcium sensing receptor)
- APLN (apelin)
- CXCL5 (C-X-C motif chemokine ligand 5)
- ARHGAP39 (Rho GTPase activating protein 39)
- MARCHF1 (membrane associated ring-CH-type finger 1)
- DNAI7 (dynein axonemal intermediate chain 7)
- CCDC163 (CCDC163 homolog)
- SP6 (Sp6 transcription factor)
- NDOR1 (NADPH dependent diflavin oxidoreductase 1)
- INKA2 (inka box actin regulator 2)
- ZGLP1 (zinc finger GATA like protein 1)
- LOC124904542 (uncharacterized LOC124904542)
- IGSF10 (immunoglobulin superfamily member 10)
- PSPC1 (paraspeckle component 1)
- OR14A16 (olfactory receptor family 14 subfamily A member 16)
- MST1 (macrophage stimulating 1)
- NLRP1 (NLR family pyrin domain containing 1)
- DNM1 (dynamin 1)
- R3HDM4 (R3H domain containing 4)
- MYO18B (myosin XVIIIB)
- GPR162 (G protein-coupled receptor 162)
- CNDP1 (carnosine dipeptidase 1)
- RAB26 (RAB26, member RAS oncogene family)
- ZNF266 (zinc finger protein 266)
- ZNF260 (zinc finger protein 260)
- FADS6 (fatty acid desaturase 6)
- LDHC (lactate dehydrogenase C)
- RXFP1 (relaxin family peptide receptor 1)
- ZNG1F (Zn regulated GTPase metalloprotein activator 1F)
- DARS2 (aspartyl-tRNA synthetase 2, mitochondrial)
- CCNE2 (cyclin E2)
- MTRES1 (mitochondrial transcription rescue factor 1)
- EIF2AK1 (eukaryotic translation initiation factor 2 alpha kinase 1)
- NCOA5 (nuclear receptor coactivator 5)
- NDUFAF6 (NADH:ubiquinone oxidoreductase complex assembly factor 6)
- TMEM255B (transmembrane protein 255B)
- TPP1 (tripeptidyl peptidase 1)
- CRADD (CARD and death domain containing adaptor protein)
- ATP1B3 (ATPase Na+/K+ transporting subunit beta 3)
- SZT2 (SZT2 subunit of KICSTOR complex)

Set: GBA2
glucosidase, beta (bile acid) 2. This gene encodes a microsomal beta-glucosidase that catalyzes the hydrolysis of bile acid 3-O-glucosides as endogenous compounds. Studies to determine subcellular localization of this protein in the liver indicated that the enzyme was mainly enriched in the microsomal fraction where it appeared to be confined to the endoplasmic reticulum. This putative transmembrane protein is thought to play a role in carbohydrate transport and metabolism. [provided by RefSeq, Jul 2008] (NCBI Entrez Gene Database, 57704)
